Cell-essential genes from a targeted transcription factor screen in AsPC-1
Homo sapiens, BioGRID ORCS

this is not a genome-wide screen; the authors screened a targeted transcription factor domain library in AML versus non-AML cells

Cells: AsPC-1 (Pancreatic Adenocarcinoma Cell Line)
Setup: Timecourse, 12 Doublings
Phenotype: cell proliferation
Library: CRISPRn Targeted Transcription Factor Domain Library (Vakoc, 2018) (CRISPRn, knockout, Cas9)
Format: Pool, negative selection
Genes scored: 1427
Analysis: Log2 Fold Change (L2FC)
Hit criterion: Score.1 (CRISPR Score (CS)) < -1.5
Study: Tarumoto Y (2018), PMID 29526696

Hits (83):
- TTF1 (transcription termination factor 1): CRISPR Score (CS) -7.86
- HINFP (histone H4 transcription factor): CRISPR Score (CS) -7.19
- KLF5 (KLF transcription factor 5): CRISPR Score (CS) -7.13
- MYC (MYC proto-oncogene, bHLH transcription factor): CRISPR Score (CS) -7.07
- NFYA (nuclear transcription factor Y subunit alpha): CRISPR Score (CS) -6.93
- TERF2 (telomeric repeat binding factor 2): CRISPR Score (CS) -6.37
- THAP1 (THAP domain containing 1): CRISPR Score (CS) -6.16
- HNF1A (HNF1 homeobox A): CRISPR Score (CS) -5.98
- UBTF (upstream binding transcription factor): CRISPR Score (CS) -5.9
- NRF1 (nuclear respiratory factor 1): CRISPR Score (CS) -5.85
- CDC5L (cell division cycle 5 like): CRISPR Score (CS) -5.61
- ZBTB17 (zinc finger and BTB domain containing 17): CRISPR Score (CS) -5.57
- ZPR1 (ZPR1 zinc finger): CRISPR Score (CS) -5.46
- GABPA (GA binding protein transcription factor subunit alpha): CRISPR Score (CS) -5.15
- ZNF207 (zinc finger protein 207): CRISPR Score (CS) -5.09
- ZBTB11 (zinc finger and BTB domain containing 11): CRISPR Score (CS) -4.88
- MYRF (myelin regulatory factor): CRISPR Score (CS) -4.85
- YBX1 (Y-box binding protein 1): CRISPR Score (CS) -4.61
- SNAPC4 (small nuclear RNA activating complex polypeptide 4): CRISPR Score (CS) -4.5
- HNF4A (hepatocyte nuclear factor 4 alpha): CRISPR Score (CS) -4.49
- CEBPZ (CCAAT enhancer binding protein zeta): CRISPR Score (CS) -4.48
- CTCF (CCCTC-binding factor): CRISPR Score (CS) -4.23
- YY1 (YY1 transcription factor): CRISPR Score (CS) -4.17
- MYBL2 (MYB proto-oncogene like 2): CRISPR Score (CS) -4.17
- NFYC (nuclear transcription factor Y subunit gamma): CRISPR Score (CS) -4.16
- TOX4 (TOX high mobility group box family member 4): CRISPR Score (CS) -4.11
- HNF4G (hepatocyte nuclear factor 4 gamma): CRISPR Score (CS) -3.96
- SRF (serum response factor): CRISPR Score (CS) -3.93
- MAX (MYC associated transcriptional regulator X): CRISPR Score (CS) -3.92
- TCF7L2 (transcription factor 7 like 2): CRISPR Score (CS) -3.75
- GTF3A (general transcription factor IIIA): CRISPR Score (CS) -3.63
- ZNF143 (zinc finger protein 143): CRISPR Score (CS) -3.53
- ZBTB7A (zinc finger and BTB domain containing 7A): CRISPR Score (CS) -3.52
- ZNF236 (zinc finger protein 236): CRISPR Score (CS) -3.51
- ZZZ3 (zinc finger ZZ-type containing 3): CRISPR Score (CS) -3.34
- THAP12 (THAP domain containing 12): CRISPR Score (CS) -3.32
- SMARCE1 (SWI/SNF related BAF chromatin remodeling complex subunit E1): CRISPR Score (CS) -3.27
- KLF3 (KLF transcription factor 3): CRISPR Score (CS) -3.19
- ZNF407 (zinc finger protein 407): CRISPR Score (CS) -3.16
- KLF16 (KLF transcription factor 16): CRISPR Score (CS) -3.05
- FOXM1 (forkhead box M1): CRISPR Score (CS) -2.93
- NFYB (nuclear transcription factor Y subunit beta): CRISPR Score (CS) -2.8
- GATA6 (GATA binding protein 6): CRISPR Score (CS) -2.7
- RXRA (retinoid X receptor alpha): CRISPR Score (CS) -2.67
- TCF7L1 (transcription factor 7 like 1): CRISPR Score (CS) -2.62
- RARA (retinoic acid receptor alpha): CRISPR Score (CS) -2.6
- NHLH2 (nescient helix-loop-helix 2): CRISPR Score (CS) -2.41
- FOXD4 (forkhead box D4): CRISPR Score (CS) -2.31
- GLI4 (GLI family zinc finger 4): CRISPR Score (CS) -2.26
- RARG (retinoic acid receptor gamma): CRISPR Score (CS) -2.21
- ZNF335 (zinc finger protein 335): CRISPR Score (CS) -2.18
- SCX (scleraxis bHLH transcription factor): CRISPR Score (CS) -2.15
- POU2F1 (POU class 2 homeobox 1): CRISPR Score (CS) -2.13
- SP2 (Sp2 transcription factor): CRISPR Score (CS) -2.07
- TFAP4 (transcription factor AP-4): CRISPR Score (CS) -2.07
- PPARG (peroxisome proliferator activated receptor gamma): CRISPR Score (CS) -2.05
- EGR1 (early growth response 1): CRISPR Score (CS) -2.02
- JUNB (JunB proto-oncogene, AP-1 transcription factor subunit): CRISPR Score (CS) -2.01
- ATF6B (activating transcription factor 6 beta): CRISPR Score (CS) -2.01
- CREB3 (cAMP responsive element binding protein 3): CRISPR Score (CS) -1.97
- NRL (neural retina leucine zipper): CRISPR Score (CS) -1.89
- STAT2 (signal transducer and activator of transcription 2): CRISPR Score (CS) -1.89
- THAP11 (THAP domain containing 11): CRISPR Score (CS) -1.88
- GSC2 (goosecoid homeobox 2): CRISPR Score (CS) -1.87
- CEBPB (CCAAT enhancer binding protein beta): CRISPR Score (CS) -1.86
- ZNF319 (zinc finger protein 319): CRISPR Score (CS) -1.83
- SP3 (Sp3 transcription factor): CRISPR Score (CS) -1.82
- ZBTB35 (zinc finger and BTB domain containing 35): CRISPR Score (CS) -1.77
- ZNF574 (zinc finger protein 574): CRISPR Score (CS) -1.76
- ARID1B (AT-rich interaction domain 1B): CRISPR Score (CS) -1.72
- HOXA13 (homeobox A13): CRISPR Score (CS) -1.69
- TGIF1 (TGFB induced factor homeobox 1): CRISPR Score (CS) -1.67
- POU3F1 (POU class 3 homeobox 1): CRISPR Score (CS) -1.65
- SIX1 (SIX homeobox 1): CRISPR Score (CS) -1.64
- POU4F3 (POU class 4 homeobox 3): CRISPR Score (CS) -1.64
- HES6 (hes family bHLH transcription factor 6): CRISPR Score (CS) -1.62
- FOXD4L6 (forkhead box D4 like 6): CRISPR Score (CS) -1.62
- TEAD3 (TEA domain transcription factor 3): CRISPR Score (CS) -1.61
- FOSB (FosB proto-oncogene, AP-1 transcription factor subunit): CRISPR Score (CS) -1.61
- ID2 (inhibitor of DNA binding 2): CRISPR Score (CS) -1.57
- MEF2D (myocyte enhancer factor 2D): CRISPR Score (CS) -1.56
- ESRRB (estrogen related receptor beta): CRISPR Score (CS) -1.54
- IRF6 (interferon regulatory factor 6): CRISPR Score (CS) -1.54
